# POU1F1

Organism: Homo sapiens
Source: Harmonizome dataset CM4AI KOLF21J CRISPRi Gene Perturbation Atlas
Set type: gene perturbation
Association: gene-gene perturbation associations by differential expression of gene A following perturbation of gene B
Measurement: gene expression by RNA-seq

POU class 1 homeobox 1. This gene encodes a member of the POU family of transcription factors that regulate mammalian development. The protein regulates expression of several genes involved in pituitary development and hormone expression. Mutations in this genes result in combined pituitary hormone deficiency. Multiple transcript variants encoding different isoforms have been found for this gene. [provided by RefSeq, Jul 2008] (NCBI Entrez Gene Database, 5449)

Increased expression (267):
P2RX1, GOLGA7B, CIDEC, PPEF2, CD177, NTN5, ABCA10, MORN5, SGPP2, SHBG, CRYBA1, MAEL, PGAM4, ILDR2, AGXT2, RLBP1, TBX22, PNLDC1, FGR, SMC1B, KCNE2, RPL3L, ZNF365, SMPD3, GCKR,
ECT2L, PPDPFL, ITPRID1, PAG1, STEAP4, PARP3, TAS2R3, OR52H1, PDE6C, LMAN1, OR2A25, CARD18, CARD16, LOC390937, TAS2R5, CSRP3, HTR6, P2RY6, MAP3K7CL, SPAM1, ATP1B4, LYNX1, BIRC7, UBE2U, OR2AJ1,
HAS1, TDRD9, TMEM217, RGPD3, KCNE4, MUSK, ASB10, SLC16A6, PRICKLE4, NANOS3, PRELP, HES3, PCDHGB3, ADTRP, OR2J2, DSG3, PAX8, SLC22A13, COPZ2, CSNK2A2IP, PWWP3B, NIBAN3, FYB1, CLDN16, CCER1,
ALX1, GOLGA6L10, BMP15, SPRR2A, APOBEC3A, ABCC12, MYEOV, SMIM41, CCDC198, TEKTL1, LY6S, SPEGNB, EXOC1L, LINC02268, CPNE8-AS1, CSP2, SPMIP3, TMEM238L, SEPTIN12, CBLIF, TBXT, ZNF441, OR52E4, OR52E5, ESR1,
SH3TC1, PGC, TLR6, NHLRC1, LOC107986837, OLAH, HPR, AGT, IRF8, C5orf52, PCDHB13, C1QL4, EXOC3L4, PRDM7, C4orf50, NDP, HNF1B, WNT9B, CAPN8, C9, SAA2, CELA2A, NR0B1, CDKN2A, FOXI2,
PRB2, NPIPA8, RORC, BTNL2, ARR3, HHLA2, CLRN2, CTAGE9, WDR44, ADAM7, SLC6A17, SLC52A1, RUMY3, C6orf163, TDRD10, TNR, CEACAM16, SMYD1, OR3A1, PMP2, ITGBL1, CCDC158, NIM1K, TCEA3, SUPT20HL1,
NLRC3, TEKT5, PCDH12, SFRP4, MOBP, TSPAN19, CRYZL1, HLA-DMB, LMX1A, CLEC18A, ZPBP, GOLGA8T, DLEC1, GALNTL5, HMGB4, SLC38A8, UBXN10, SST, FSHR, SPATA9, HK3, UPK2, TG, FAIM2, SIGLEC15,
NR5A1, SDS, SIDT1, LRRC61, ASAH2, CSNK2A3, IL2RB, SLC39A12, HEPN1, SLC28A1, NMUR1, SNAI2, GREM1, RHOJ, MAP2K1, ICAM4, PF4V1, ASCL3, CHRDL2, CHAD, HHIPL2, GH1, ACSM4, ECM1, SLC24A5,
NUTM2B, PSORS1C1, NR4A3, UPP2, RPEL1, B3GNT8, MGAT5B, MST1, KBTBD12, C21orf91, XRCC3, NXPH1, TNRC6C, NCOA2, ZNF404, PTPRR, ELP2, ITGB1BP2, TCTN3, S100A14, ERFE, SLC2A7, COL9A3, PHF21B, DNASE1,
WDR55, ZNF3, NCOR2, PLPPR5, GPR176, P4HA3, SMARCA5, WDR41, IER3, VPS54, DESI2, ATP13A3, ZNF660-ZNF197, CDKAL1, ZNF496, CYB561A3, TEN1, FBXO9, GAB2, CNOT4, BRCA2, FBXO3, PPIP5K1, METAP2, GFUS,
PLPPR1, CLSTN1, APOC1, CATSPER2, TSEN54, FKBP9, RHBDD1, WNT2B, KLF15, ERVK3-1, ATP8A2, GOPC, NLGN1, EIF2S3, SCHIP1, SAMD4B, ENTREP1

Decreased expression (125):
FSCN3, EMILIN3, ZNF233, INPP1, ABCA2, CD86, PTMA, ZNF285, LIMS2, NOL9, WDR31, IL12A, VIT, IRF5, SNIP1, ERICH6, WNT5A, RHOV, GYPE, PECAM1, SERF1B, TNFAIP3, THRSP, RAPSN, DAXX,
GRIN2C, ZNF805, LEP, ELL3, ANXA1, C1QTNF7, VCX3A, ACTA2, HEY1, CFAP52, TBC1D3L, TMEM40, KCNJ2, CALR3, ETV3L, SPATA16, CRYBB1, CEBPA, MYDGF, ATAD5, ANKRD42-DT, GTSF1, LAMB3, ZNF750, NCR1,
MTX2, IPO4, SGCE, LRRTM1, LYPD6, RAB1A, BTN3A3, PSME2, KMT5C, ZNF10, EFNA4, INSIG2, VIM, RUNDC3A, C2CD4C, ALAD, CDK13, MED21, MYL12B, NPIPA5, TNFRSF25, EZH1, RAB25, HYCC2, GNPDA2,
ZNF227, ZC2HC1A, CPPED1, BTRC, AIRIM, P2RX4, CAMKK1, EXOSC9, RNF43, UNC80, NONO, EDEM1, TEF, PALM2AKAP2, BAIAP2L1, AARSD1, BRPF3, LHPP, DVL1, CCNDBP1, LPAR2, PSMA3, TANGO6, KATNBL1, CEP162,
LTBR, TRMO, DEGS2, ELOVL2, MAP3K4-AS1, SSR2, MATK, TTC17, KLHL18, SUGCT, SCPEP1, PCGF2, GPC5, NDE1, MAP4K1, ISCA2, GABPB1, FAM13C, AKIRIN2, MAP1LC3B2, RAD51D, HSPB1, MGRN1, AP4E1, RRP8
